Organism: Homo sapiens
Source: Harmonizome dataset NIBR DRUG-seq U2OS MoA Box Gene Expression Profiles
Set type: drug perturbation
Association: gene-drug perturbation associations by differential expression of gene following drug perturbation
Measurement: gene expression by RNA-seq

Increased expression (4):
- CXCL8 (C-X-C motif chemokine ligand 8)
- VIM (vimentin)
- RHOG (ras homolog family member G)
- BAZ2A (bromodomain adjacent to zinc finger domain 2A)

Decreased expression (2):
CISD3, MAT2B

Set: AA-24-SQ13_0.1uM
Dose=0.1uM, SR 2640, Leukotriene Antagonists targeting CYSLTR1 (Novartis, 128355)
Link: https://pubchem.ncbi.nlm.nih.gov/compound/128355
